# CPC008 VCAP 6H-ncgc00182361-01-10.0

Organism: Homo sapiens
Source: Enrichr library LINCS L1000 Chem Pert
Set type: genes differentially expressed after treatment with a drug or compound
Resource: https://clue.io/

Up-regulated or higher (27):
- AP1S1 (adaptor related protein complex 1 subunit sigma 1)
- CASKIN2 (CASK interacting protein 2)
- EP300 (EP300 lysine acetyltransferase)
- DICER1 (dicer 1, ribonuclease III)
- CD81 (CD81 molecule)
- AASS (aminoadipate-semialdehyde synthase)
- CHRDL1 (chordin like 1)
- IPO7 (importin 7)
- HSPH1 (heat shock protein family H (Hsp110) member 1)
- GPD2 (glycerol-3-phosphate dehydrogenase 2)
- IGHM (immunoglobulin heavy constant mu)
- GNB5 (G protein subunit beta 5)
- AMZ2 (archaelysin family metallopeptidase 2)
- AMT (aminomethyltransferase)
- SYNGR3 (synaptogyrin 3)
- SPICE1 (spindle and centriole associated protein 1)
- ANKRD12 (ankyrin repeat domain 12)
- ZNF586 (zinc finger protein 586)
- SIGLEC8 (sialic acid binding Ig like lectin 8)
- CLN3 (CLN3 lysosomal/endosomal transmembrane protein, battenin)
- CEP97 (centrosomal protein 97)
- IL27RA (interleukin 27 receptor subunit alpha)
- PTK2B (protein tyrosine kinase 2 beta)
- HSP90B1 (heat shock protein 90 beta family member 1)
- BNC2 (basonuclin zinc finger protein 2)
- CACFD1 (calcium channel flower domain containing 1)
- ALDOB (aldolase, fructose-bisphosphate B)

Down-regulated or lower (7):
ALDOA BPHL CCNC CHML CLEC1B CYP51A1 HAVCR1
